Organism: Homo sapiens
Source: Enrichr library LINCS L1000 Chem Pert
Set type: genes differentially expressed after treatment with a drug or compound
Resource: https://clue.io/

Up-regulated or higher (74):
- TMEM132A (transmembrane protein 132A)
- ARSD (arylsulfatase D)
- BEX4 (brain expressed X-linked 4)
- ASGR2 (asialoglycoprotein receptor 2)
- ST3GAL6 (ST3 beta-galactoside alpha-2,3-sialyltransferase 6)
- CLSTN3 (calsyntenin 3)
- PNLIPRP2 (pancreatic lipase related protein 2 (gene/pseudogene))
- TGFBR2 (transforming growth factor beta receptor 2)
- ADRA2A (adrenoceptor alpha 2A)
- PPFIBP1 (PPFIB scaffold protein 1)
- ITPKC (inositol-trisphosphate 3-kinase C)
- BCL6 (BCL6 transcription repressor)
- AOX1 (aldehyde oxidase 1)
- ADRA1A (adrenoceptor alpha 1A)
- ATOSB (atos homolog B)
- ITGB3 (integrin subunit beta 3)
- SYNRG (synergin gamma)
- CYTH1 (cytohesin 1)
- IL16 (interleukin 16)
- IL1R1 (interleukin 1 receptor type 1)
- LGI1 (leucine rich glioma inactivated 1)
- EDA (ectodysplasin A)
- INF2 (inverted formin 2)
- ORC1 (origin recognition complex subunit 1)
- INPP5B (inositol polyphosphate-5-phosphatase B)
- CYP1A2 (cytochrome P450 family 1 subfamily A member 2)
- DNAJA2 (DnaJ heat shock protein family (Hsp40) member A2)
- PMP22 (peripheral myelin protein 22)
- SHTN1 (shootin 1)
- ETF1 (eukaryotic translation termination factor 1)
- EPS8 (EGFR pathway substrate 8, signaling adaptor)
- STUM (stum, mechanosensory transduction mediator homolog)
- ABHD2 (abhydrolase domain containing 2, acylglycerol lipase)
- C1QA (complement C1q A chain)
- TRIM13 (tripartite motif containing 13)
- MAPKBP1 (mitogen-activated protein kinase binding protein 1)
- BTBD2 (BTB domain containing 2)
- MYCBP2 (MYC binding protein 2)
- EPS8L1 (EPS8 signaling adaptor L1)
- FBXO7 (F-box protein 7)
- PIP4K2A (phosphatidylinositol-5-phosphate 4-kinase type 2 alpha)
- ADCY9 (adenylate cyclase 9)
- AGO2 (argonaute RISC catalytic component 2)
- ATXN10 (ataxin 10)
- RIPOR1 (RHO family interacting cell polarization regulator 1)
- KCNK5 (potassium two pore domain channel subfamily K member 5)
- CLCNKB (chloride voltage-gated channel Kb)
- APOBEC3A (apolipoprotein B mRNA editing enzyme catalytic subunit 3A)
- CERS4 (ceramide synthase 4)
- NR2F6 (nuclear receptor subfamily 2 group F member 6)
- NCR1 (natural cytotoxicity triggering receptor 1)
- BRCA2 (BRCA2 DNA repair associated)
- BTF3P11 (basic transcription factor 3 pseudogene 11)
- PMPCA (peptidase, mitochondrial processing subunit alpha)
- CPSF7 (cleavage and polyadenylation specific factor 7)
- ARFIP1 (ARF interacting protein 1)
- EPS15 (epidermal growth factor receptor pathway substrate 15)
- NPBWR2 (neuropeptides B and W receptor 2)
- NQO2 (N-ribosyldihydronicotinamide:quinone dehydrogenase 2)
- GTF2H2B (general transcription factor IIH subunit 2B (pseudogene))
- INTS9 (integrator complex subunit 9)
- PPP2R5D (protein phosphatase 2 regulatory subunit B'delta)
- SGF29 (SAGA complex associated factor 29)
- WIPF2 (WAS/WASL interacting protein family member 2)
- EHD2 (EH domain containing 2)
- LAP3 (leucine aminopeptidase 3)
- IFRD2 (interferon related developmental regulator 2)
- RARB (retinoic acid receptor beta)
- ING1 (inhibitor of growth family member 1)
- APOBEC3B (apolipoprotein B mRNA editing enzyme catalytic subunit 3B)
- ADRA2B (adrenoceptor alpha 2B)
- TBC1D1 (TBC1 domain family member 1)
- OR10J1 (olfactory receptor family 10 subfamily J member 1)
- ACTL7A (actin like 7A)

Down-regulated or lower (60):
ABCA5, ABCA6, ABCF2, ADAMTS7, ADCY2, ANKRA2, ARHGAP35, ASMT, BCLAF1, BHLHE40, BIN1, BTN2A2, CA14, CACYBP, CALU, CALY, CARMIL1, CD33, CDK16, CHRNA4, COL10A1, CPNE6, CTDP1, DAXX, DPT,
DPYD, ERVMER34-1, EVL, GAPDH, GPRASP3, GYG2, HAX1, HBB, ITIH4, KLHL26, NQO1, OGDH, OXA1L, PIGB, PPWD1, PUF60, PXN, SATB1, SCP2, SH3BP5, SLC37A4, TCERG1, TFAP2A, TMEM97, TSPAN3,
ULK2, XBP1, ZNF783, ZNF79, ZNHIT2, ZNHIT6, ZSCAN12, ZSCAN16, ZYX, ZZEF1

Set: CPC004 HCC515 24H-prednicarbate-10.0
